# GSE239844 1 V 10 CRIZOTINIB HUMAN

Organism: Homo sapiens
Source: Enrichr library RummaGEO DrugPerturbations 2025
Set type: genes differentially expressed after treatment with a drug or compound
Resource: https://rummageo.com/

Up-regulated or higher (1113):
CDIN1, RASL11B, SNED1, SEC11A, SH3RF3, GAB2, MCTP2, IER3IP1, CARMIL1, RPS6, CTPS2, GTF2IRD2B, ZC3H14, PRKAB1, RBM4B, PLAT, SERPINB6, RCOR1, USP13, MYRF, IFT43, SLC35C1, PTK2, NAMPT, SMPD1,
PIK3C3, NDFIP1, BIVM, ZBTB25, TMEM176A, PTGR2, STK39, EEF2, ZNF517, SIAH1, ZNF564, COQ7, DPEP2, MUC1, DNALI1, TK2, RCAN1, KLHL7, JAK3, KIF13B, ZNF615, KLHL32, PRAF2, TKFC, NPW,
TTC39C, TRMT5, RRM2B, USP11, FAM221A, FANCF, IVD, OPLAH, PRICKLE2, SLC37A3, MUC4, LRRC8D, ZNF260, PUDP, CAPRIN1, MTMR6, EID1, CLMP, TMC5, DNM2, ZNF285, SELENOW, C19orf81, RPL34, NHERF1,
SLC37A4, MED29, SAP30L, SHC1, ZNF175, BUB1B-PAK6, MBNL2, ZNF24, PLA1A, SARAF, KTN1, ZNF432, SOD2, CLNS1A, SLURP2, INSR, NDUFB11, ADCY8, FUZ, C1orf115, ZFAT, SLC46A3, GMDS, MAF1, RPS11,
CRYL1, KBTBD3, MIDEAS, XRRA1, ARHGAP20, KRABD1, CWF19L2, CLBA1, NKAPD1, CRYZ, TXNDC5, HLA-DMA, BBS12, DPAGT1, MSANTD2, PLPP3, ANTXR1, RCN3, MGST2, CRTAM, SIX4, ZKSCAN2, UQCRFS1, LGALS9C, FUT8,
MYO1G, KIAA0586, PCSK9, KMT2E, CYRIB, ZNF791, PCNX1, KCNN2, ATP5MG, DCAF7, RSL1D1, ARHGAP32, ZNF215, TRIM31, SCAMP1, C1orf21, TMEM216, ST6GALNAC1, SELENOP, ATF7IP2, ZNF696, CDKN2B, C16orf86, EFR3A, VPS41,
TAS2R30, TSHZ1, NFIB, BBS1, DELE1, RDX, ASAH1, EPPK1, PPP2R1B, CFAP68, NPAT, PLA2G12A, CEACAM6, CENPV, CDKL5, TCTA, ZBTB44, TP53BP1, ARRDC3, ZNF629, TNFAIP2, GPRC5C, RPS29, DNAJC18, MSLN,
GNL3L, PPARG, MOCOS, THYN1, STX10, CIB1, PMS2, CLCN5, MYL4, SHTN1, ALG9, PPP4R3A, CFAP73, TMED8, CAB39L, SLC7A8, FOXRED1, TOB1, ATM, VWA5A, LRP12, GPHN, EVL, TM7SF2, PROSER2,
WLS, PPIL6, NXF3, IFT88, FUT6, ITGB4, PRKAA1, CXCL17, SP8, FOXO1, RPS9, RPL28, TRAPPC9, GIGYF2, SORD, ARHGAP44, SEPTIN2, SNX19, ANAPC15, CHURC1-FNTB, SAV1, RTL6, MAML3, LONP1, PELI1,
PTPRS, ARMCX5-GPRASP2, ASPNAT, OCEL1, BACE1, MED25, TOX3, COG5, IGF1R, MTAP, TSTD1, DYM, SLC9A7, AKR1A1, RPS19, CBLN3, SLC44A4, VASH1, SNAPC1, PRSS23, CRTAC1, SLTM, ARHGEF7, FBL, RSBN1,
DNAH11, DTD2, MAPK6, GALNT12, CDH19, DOK5, RPL21, IRGQ, PIAS2, FCF1, FDFT1, OTUD5, SMAD4, TTC33, PDK4, ZNF839, BTN3A2, MOGAT2, NUMB, ADAMTS10, DNAJC15, TRIM4, RHPN2, ZFP37, SCPEP1,
RNASET2, ZNF561, DMBT1, CPLX1, MMP14, HDHD2, C1QTNF1, USP33, PLA2R1, ZNF496, NNT, CTSF, MARCHF2, CACNA2D4, SPHK2, ZNF613, ZBTB3, CIPC, IFT46, WWC3, CAPN5, MID1IP1, EMC7, CEACAM1, CRBN,
MICAL3, ZNF134, LRFN4, SOX2, EIF2S1, CRACR2A, TXK, ZNF747, HPN, GALC, FAM8A1, ZNF507, GON7, DHRSX, TUBGCP4, GLYAT, RGS2, FAM120C, MRPL54, SLC12A2, ZNF22, H1-2, SPTB, OSBPL1A, MSI2,
MEX3C, IMPACT, PEX11G, SELENON, VSTM2L, NFIA, MYC, NMNAT3, WNT7B, RTF1, AREG, ZNF250, CINP, RNASE1, ZNRF2, MED17, TBC1D9, AMN, AHCYL1, DMD, ZIK1, GSTK1, HNF1B, FARP2, DPY19L3,
DPY19L1, SLAIN1, RBM7, GSTA4, ZNF766, AQR, MMEL1, H2AC6, PODXL, ETHE1, LYSET, NECTIN1, SLC25A23, CNGA1, ADGRB1, NDUFA3, PTGFR, SIPA1L1, CCNK, ITPRIP, CYP2U1, PARP4, THUMPD1, TMEM37, SNAPC2,
FCHSD2, ANGEL1, ZFYVE21, ZNF44, NIPA1, DNAJC4, RPL17-C18orf32, DDX6, PROM2, BMPR1B, SYTL5, EEF1D, SDHD, FCGRT, PEX11A, SKAP2, PANX1, COMMD6, RASSF3, KLRC2, CDC42BPB, CTSC, C8orf33, FOXN3, AK3,
MAN1C1, FBXO34, YLPM1, MFF, ZFP14, PPP2R5C, ADAM15, BLMH, LSM14A, DMRTA1, TRIB1, PPM1A, MPG, SLC34A2, ATP6V1D, PTGES, ADH1C, CYP2B6, RPS25, SLC38A4, PAFAH1B2, ZNF428, CPSF1, TMEM139, RTRAF,
CNIH1, VTI1B, PCDHGB7, MARCHF6, PCDHA4, LRRC8E, MARK3, NDUFB1, HECW1, GNE, IGSF9B, TNFRSF21, CYB5A, CCSER1, COX16, TTC7B, SAMD15, RPL19, RABAC1, RPRD1A, CHORDC1, CORO2A, RBPMS, MAPRE2, SESN3,
ZNF34, SQOR, IRX5, ADRA2C, DEPTOR, SLC9B2, KNDC1, DDX24, TMX1, NUDT19, TRAPPC8, KCTD14, RPS17, ARB2A, ATP10B, RPS13, BLOC1S3, RAPGEF1, GPC6, DIP2C, PRSS3, DGAT1, SPON2, TRNP1, GNG7,
SHOC1, RMP24, TRPM7, VPS28, CRTC3, GABRP, STK16, MOB3A, RAB31, IMMP2L, SLC44A5, NOP53, STRIP1, SYAP1, H2AC11, LNX2, ARHGEF12, CEP89, GDE1, SAYSD1, ZNF526, TIMM9, TSLIG3B, NME3, INO80,
XAGE1A, SLC35F2, PPA2, TRIM55, GMFB, NLRP2, BCLAF3, ESPN, ARHGAP9, MTUS1, UBE2Z, PPP2R5E, FES, POU2AF3, APLP2, PNPLA4, YJU2, DHRS9, MRI1, SNTB1, IFT22, KYAT3, CWC15, RBM10, PPP1R10,
NAXD, SMOX, TTC9C, LOXL4, TAGLN, FZD9, PSENEN, FCGR2A, TMTC2, BCL6, RIN3, HP1BP3, NAPSA, ABCB11, SLC66A3, KANK1, CPAMD8, KDSR, TMEM165, ING1, ANKRD42, P4HTM, ZNF770, LDLRAD4, ZNF776,
PLIN2, EIF3K, KCNK5, SLC22A3, ATP6AP2, NYAP2, AREL1, SLC6A14, ALDH1L1, DMAC2, CNKSR3, GCNT3, C1orf198, AP5M1, LRP5, ECSIT, PNPLA6, TSPAN13, MMAB, ZNF3, TTC8, ASAP1, MEIS2, IFT54, DDB1,
SLC38A5, CEP164, NAA30, MARCKS, PLIN4, UXT, GCDH, PLAAT4, INAFM2, CASK, FDX1, GCHFR, SPNS3, SRSF8, FYRD1, GTPBP6, CITED4, RSBN1L, TNS1, ZNF587, HLA-DRB3, SOX4, PTGIS, BCL11B, MAN1A1,
MARCHF3, RPS8, ZNF302, DYRK3, RPUSD4, CITED2, GRAMD1B, ZSCAN26, ACSL5, MAU2, MAFB, PSEN1, MTIF3, ZNF317, ZNF136, ZNF12, ITM2B, ARV1, SCRN1, HDGFL2, UBA52, GPR108, RPS12, MEGF8, CLCC1,
SPTBN2, FAM117B, CMPK1, ERV3-1, SIK3, ZFAND5, POU5F1B, RMDN3, CYFIP1, BCL11A, CD300C, DGLUCY, DEGS2, YPEL2, PDS5B, ZNF362, ZNF623, IL20RB, RNF138, AASS, SERF2, ZNF146, H3-7, BDH2, PPP1R1B,
ZBTB1, MPZL2, DEDD2, UBE4A, STING1, DLST, NUB1, NEDD4L, ABHD17C, GLYATL2, SARS2, B3GNT9, RBM26, CD109, IQCK, ZNF436, KLF8, ADGRF5, PAG1, FUCA1, PRDX2, METTL9, CTIF, HADH, PCIF1,
MGAM, ZNF446, C2CD4B, CUL4A, SCOC, LAPTM4A, MTA1, DNAJA2, DHRS3, RTN4RL1, DHRS7, MOAP1, ECH1, RDH10, SLC4A7, CDC42SE2, SPRY1, ADAMTS17, CNDP2, SERPINE2, AMOTL1, DRC11, CXCL12, RPAP1, PDE8A,
HNMT, C19orf44, MINDY4, SYNJ2BP, WDR20, SLC25A6, TSHZ2, SLC16A7, SLC22A5, STS, RFX3, PHLPP1, RPL8, ABCG1, MAPK1IP1L, ZNF410, CDH23, MMP28, ZNF592, TRIM15, DCAF5, RPL18, ANKRD29, IRF1, RFXANK,
SCGB2A1, EIF4E3, ENDOD1, SMARCA2, JKAMP, IMPA2, CLEC1B, IGSF11, ING5, ZKSCAN1, CCDC170, HAS3, EIF2S3, CUL3, MTMR3, CFI, CYP4X1, BZW2, UBFD1, C1QTNF5, BMP3, ZCCHC7, RNF214, GSTM3, LRATD2,
TRIP6, MAX, IFI30, ZNF28, SLC27A1, ZNF581, RAI1, ESCO1, GSKIP, BOK, NRP2, SPATA6, MOK, SERPINB9, PITRM1, DDX10, DPYD, MYO5C, RINL, HNRNPUL1, PRG2, TXNL1, HABP2, FBXL3, FBN1,
IFNGR1, PITX2, ZNF480, NBPF3, ENAH, DYNC2I1, MMP1, RPL13A, ZNF580, PLAAT3, LAMB1, TRAPPC4, NRDE2, RIPK3, PAF1, PSMG2, M1AP, VPS11, CABLES1, VPS18, PDE4D, CMTM4, CDC42EP2, ERCC2, CYB5D1,
PIK3R3, AHCYL2, BCL2L14, ANKMY2, SETD3, CACNA2D1, CDC50B, MBTPS2, SMARCE1, PRKCH, A4GALT, C13orf46, NOD1, ADGRL2, TSC22D1, ZNF214, COPS2, KLF3, LRRC31, SPINK1, MAP3K5, IRAK1BP1, GPALPP1, XDH, ATP11A,
CFAP90, TRAF6, ATOH8, IFITM2, ZNF277, RIMS1, ARHGEF28, WARS2, RABGAP1L, UPF1, SGPP1, RPL36, PDZK1IP1, PCP4L1, ARHGEF38, ADGRE2, AKT1S1, ZKSCAN8, SLC39A9, ATP1A3, ERCC1, RNF122, ABCD4, NCOA7, CUL5,
RPL27A, RAPGEF5, RHOU, URI1, ZPR1, ZNF627, SLC71A1, FZD1, SGK3, ITGB7, DEPP1, C3, PDIA3, AASDHPPT, ARFIP2, KLHL9, HSD17B11, TNFSF13, PARM1, SNTB2, NAAA, FILIP1L, CASP4, ANKRD1, CCNB1IP1,
ARHGAP23, PLEKHG7, MPND, CFDP1, KANK2, RPL10A, GSTP1, IFI16, AHCY, MSANTD4, CRIM1, ZNF555, SIAE, ZNF440, PCSK6, PHF21B, IGFBP1, TLCD5, IGFBP5, SRPRA, ELP2, BCL2L11, ITPR1, DNPEP, SRI,
CEP57, ADAMTS15, PPBP, MESP1, SYPL1, ARPP19, ADAMTSL1, POC1B-GALNT4, VPS4A, NUDT3, DAAM1, TMEM8B, VPS37D, RASA3, PLEKHS1, GMPR2, FAM167A, AQP7, KBTBD6, RPL37, ATP9B, TXNIP, TMPRSS4, SLC5A1, TRIM13,
WWC2, DAAM2, MAP2K7, FGF11, TOB2, USF2, PNMA6A, ASMTL, DPF2, TYW1B, APBB1, MLEC, ZNF616, BEST1, UBXN10, BPIFA2, MS4A8, VPS51, KIF13A, RTN3, GSDMC, PIKFYVE, MPZL1, EI24, PITPNM3,
ST6GALNAC4, STOM, SIK2, PRDM16, DCAF4, NAA16, NEK9, TMEM260, SARDH, TOP1MT, PLTP, MFAP1, INPP5D, BMP2, ZFYVE28, GPRC6A, OXA1L, OPN3, TRIM10, ZNF181, IRF2BPL, STK17B, WDR83OS, PLCH1, TMPRSS3,
RELCH, LIMD1, DLAT, RPL23A, SLPI, TSNARE1, YY1, PDGFD, CYBRD1, FTL, DAB2IP, CAMK2D, VPS26B, EFNA5, NR2F2, BIRC2, EIF3M, GSTZ1, PM20D2, MGAT4A, RPLP2, PRCP, IFI27L2, TNFRSF11A, AP4S1,
CPM, AMBRA1, ZNF655, EXD2, TMED10, GNG11, SATB1, ST14, SMAD2, TMEM140, BTBD1, DENND2B, ARL10, OAF, MIMS2, BLOC1S6, TMEM161A, TSPAN8, TAF4B, USP27X, LRRC61, ZFP36L1, ZFX, AADACL4, DPH6,
MYCBP2, FKBP9, PPM1L, GSTT1, S100A4, ZNF597, TRAF3IP2, VWA8, PCSK7, SIPA1L2, APLNR, GSTM1, PRKCE, ASAP3, PIGH, DENND4C, PPP1R13B, PNMA8A, ATP5F1A, ZNF17, SMAD6, ARCN1, ARPIN-AP3S2, PXYLP1, SPA17,
MCUB, GOLM2, FRAS1, ZNF749, IFT38, VIPAS39, ARAF, NFRKB, MYO18A, CD81, PEAK1, KLHL24, NUDCD3, DAPK1, DEFB1, EEF2K, HINFP, YAP1, TIMP3, DTX4, PARVB, TPK1, TM4SF18, CMBL, FARP1,
BTG2, NFKBIZ, DCTN5, NUDT4, ACAA2, TTC12, NBEA, SLC16A9, ZBTB7C, BTBD7, CYP4V2, ID1, ARMC10, TSEN34, EXOC5, CUX1, UNC5A, SAMD12, CFAP263, NIPSNAP2, FZD8, SLC45A4, GALNT1, EMC4, ZNF800,
PUS3, ZNF426, COL4A4, MTARC2, SEZ6L2, SLC8B1, EVA1C, USP28, CDKN2A, CARM1, TBC1D30, ATP5MJ, ZNF701

Down-regulated or lower (912):
AAGAB AARS1 ABR ABRAXAS2 ACTR1A ACTR3 ACVR1C ADAM19 ADAM8 ADAM9 ADAMTS1 ADAMTS9 ADCY1 ADGRG1 ADIPOR2 ADM ADRA1B AGA AIFM2 AKAP12 AKAP3 AKT3 ALAD ALAS1 ALG10B
AMDHD1 AMIGO2 AMOT ANKLE2 ANKRD18B ANKS4B ANXA5 AOAH AP1S2 AP3M1 APLP1 APOBEC3B ARF3 ARHGAP19 ARHGAP22 ARHGAP25 ARHGAP31 ARHGEF10 ARHGEF2 ARHGEF26 ARHGEF4 ARHGEF40 ARHGEF7 ARID3A ARID3B
ARL4C ARL4D ARMC8 ARMCX1 ARSI ARSJ ASCC3 ASNS ATG16L1 ATG4A ATP2C2 ATP5MK ATP6V1C1 AXIN2 AXL B3GALNT1 BACH2 BAG3 BANK1 BASP1 BCAT1 BCCIP BCL2A1 BDH1 BEND4
BEX4 BMP4 BNIP2 BNIP3 BRD1 BRF2 BSPRY BTG3 BTNL9 BUB3 C12orf75 C1QTNF2 C21orf58 C3orf52 C3orf80 C5 C5orf22 C8orf48 CACNA1H CACUL1 CALB2 CALCB CALD1 CALM2 CAPN6
CARD10 CARMIL2 CAVIN1 CBX1 CCDC125 CCDC69 CCNC CCNH CCPG1 CD24 CD274 CD302 CD9 CDC42SE1 CDK15 CDK5R2 CDKL2 CDPF1 CDYL2 CELF2 CELSR1 CEP85 CERCAM CERS6 CFAP20DC
CGREF1 CHD1L CHIC1 CHL1 CHRNB2 CHST15 CHSY3 CHUK CIART CKB CLDN1 CLDND1 CLIC2 CLIC4 CLIP2 CLIP4 CLK3 CLSTN1 CMC4 CNN3 CNTN1 CNTNAP1 CNTRL COL18A1 COL4A5
COL6A1 COMMD2 COMMD4 CORO1A CORO1C COX17 COX7B CPNE2 CPQ CPVL CRABP1 CRLS1 CSF1R CSK CSPG5 CSRNP2 CSRNP3 CSTF2 CSTF2T CTBP2 CTHRC1 CTLA4 CTTNBP2 CUTC CX3CL1
CXCL11 CXCL9 CXCR3 CYRIA DACH1 DCBLD1 DCBLD2 DDIT3 DDX11 DDX23 DDX41 DDX42 DDX47 DENND10 DEPDC5 DHX32 DIP2A DKK3 DLC1 DLG5 DLL3 DLX6 DMBX1 DNAH3 DNAJB11
DNAJB12 DNAJC22 DNTTIP1 DOCK1 DOK7 DSPP DSTN DTNA DUSP10 DUSP13A DUSP5 DUSP7 DYNC1I1 E2F6 EDARADD EDC3 EDN1 EDNRA EDRF1 EEF1AKMT2 EEIG1 EFS EIF2AK4 EIF2S2 EIF3A
EIF3J EIF4G1 ELAVL2 ELF4 ELFN2 ELL2 ELMO2 ELOVL4 EMB EMD EMILIN2 ENC1 ENO2 ENTPD6 EOLA2 EPB41L3 EPB41L4B EPB41L5 EPDR1 EPN2 EPN3 ERAP2 ERG ERGIC1 ERGIC2
ERRFI1 ETV7 EVC EXOSC9 F3 F8A2 F8A3 FADS2 FAM13C FAM162A FAM171A1 FAM171B FAM199X FAM204A FAM43A FAM50A FASN FAXC FBLN1 FBXL16 FBXL7 FBXO22 FBXO27 FBXW11 FGFR1OP2
FHL2 FKBP15 FLNA FLNC FLRT2 FMNL3 FNTA FOXD1 FOXJ2 FOXL2 FREM2 FRMPD2 FUBP3 FUOM FXR2 FYCO1 FYN GABBR2 GABRB3 GADD45G GALNT15 GAPVD1 GARS1 GAS6 GDF6
GFM2 GGCX GGT5 GJB3 GJD3 GLCE GLDC GLRX3 GMNN GMPPB GMPS GNG4 GOLGA7 GOLT1A GOLT1B GPAT3 GPAT4 GPER1 GPNMB GPR137B GPR150 GPR157 GPR87 GRB10 GRIN2D
GSPT2 GSTT2B GTF2H2C_2 GUCY1B1 GXYLT1 GZF1 H2AC4 H2AC7 H2BC4 H2BC9 H2BW2 H3C7 HACD1 HAS2 HCLS1 HDX HELB HENMT1 HERC5 HES7 HEXB HGSNAT HIF1AN HIP1 HLA-B
HLA-DQB2 HLTF HMGA2 HMGN1 HMGN5 HOMER2 HOOK3 HOXB2 HOXB3 HOXB4 HOXB5 HOXB6 HOXB7 HOXB8 HOXB9 HOXD8 HPS3 HS6ST3 HSDL1 HSFX1 HSPB8 HTR7 ICE2 ICOSLG IDH3B
IDS IFIT5 IFNLR1 IFRD1 IGDCC4 IGF2BP1 IGF2BP2 IGF2BP3 IGFL2 IKZF1 IL13RA1 IL22RA1 IL31RA IL32 IL38 IL4R IMPDH1 INHBA INHBB INIP INPP5F INSYN2A INTS8 IQCB1 IRAK2
IRF5 IRX2 ISM2 ITGA5 ITGA7 IWS1 JAZF1 KAT2B KATNAL1 KCNB2 KCNF1 KCNQ5 KCTD10 KCTD20 KHDRBS2 KIAA0232 KIF20B KIF26B KIRREL1 KLF12 KLF9 KLK10 KLK6 KMT5A KRT23
KRT39 KRT80 L1CAM L3MBTL4 LAG3 LAYN LDOC1 LHFPL2 LIAS LIF LMO3 LOC102724428 LPAR1 LPAR6 LRFN5 LRP12 LRP6 LRRC10B LRRC20 LRRC8A LRRN2 LSM1 MACROH2A2 MAFG MAGED4
MAJIN MALRD1 MAMDC2 MAML1 MAP2K6 MAP3K7 MAP4K3 MAPK13 MAPK8 MAPK9 MAPKAP1 MAPRE3 MARS1 MASTL MB21D2 MBNL1 MCM3AP MCMBP MCOLN3 MCTS1 MECP2 MED12L MED22 MED27 MEGF9
MERTK MFHAS1 MFSD1 MGAT5 MGAT5B MGP MGST3 MICA MICB MICU3 MLXIPL MMP12 MMP16 MMP25 MMP7 MMP9 MORF4L2 MORN4 MPP2 MPP3 MRC2 MRGBP MRPL40 MRPS16 MSL3B
MSX1 MT1A MTFR1 MTMR9 MTX3 MVK MYH9 MYO1E MYOM2 NALF1 NCAPD2 NCAPH2 NDRG4 NDST1 NDUFA9 NDUFAF2 NDUFS4 NECAP1 NES NEURL1B NGEF NGFR NID1 NMT1 NOCT
NOD2 NOL9 NOMO3 NOTCH2NLR NOTCH3 NPLOC4 NPNT NPR1 NPTX1 NPTXR NPY1R NQO1 NR3C2 NRAS NRCAM NRSN2 NSD2 NSFL1C NSMCE2 NSUN2 NT5DC4 NTN1 NTNG2 NUP62CL OGG1
OLFML2A OR3A1 OR3A2 OSBPL10 P2RX5 P4HA2 PABPC4L PACSIN2 PACSIN3 PANX2 PARD3 PARD3B PARP6 PBDC1 PBX3 PCDHA3 PCGF6 PDCD11 PDE2A PDGFC PEA15 PEAR1 PFKFB4 PFKM PFKP
PFN2 PGAM4 PGK1 PHLDA1 PI4K2A PIP4K2C PLA2G4F PLAA PLAAT1 PLAGL1 PLCB1 PLEKHA5 PLEKHB2 PLEKHG6 PLK3 PLOD2 PLXNA1 PPARGC1A PPFIBP1 PPHLN1 PPID PPME1 PPP1R14C PPP1R15B PPP2R2D
PPP3CB PPP4R1 PPWD1 PRAG1 PRMT2IP PROKR1 PSG4 PSMB7 PSMD10 PSMD11 PSMD2 PSMD4 PSMD5 PSORS1C1 PTAFR PTCH1 PTGES2 PTK7 PTPDC1 PWWP2B PXDN RAB11FIP1 RAB27A RAB28 RAB39A
RAB39B RAB5IF RAB6B RAB7A RAB7B RAB9B RAD17 RAD23B RALB RAP1GAP2 RAP2C RAPH1 RARS1 RASGEF1A RASSF3 RASSF9 RBM11 RELL1 REXO5 RFC4 RFFL RHOBTB2 RIMS2 RIN2 RIPOR1
RNF150 RNF212 RNF227 RNF4 ROBO1 RORB RPP30 RPRML RPS6KA6 RTKN RTL5 RUFY2 RUNDC3B RYBP S1PR5 SAMHD1 SCAMP2 SCD5 SDC2 SDSL SEC23IP SEMA7A SENP1 SENP2 SEPTIN5
SEPTIN6 SERPINB5 SERTAD4 SFRP1 SFXN1 SGCA SGCB SH3BGRL SH3BP5 SH3GL3 SH3RF2 SHANK2 SHMT2 SKAP1 SKIC8 SLAIN2 SLAMF7 SLC15A4 SLC16A4 SLC19A1 SLC20A1 SLC22A17 SLC25A13 SLC25A25 SLC25A43
SLC2A6 SLC35F3 SLC35G2 SLC36A1 SLC38A9 SLC39A14 SLC68A1 SLC6A20 SLC71A2 SLC9A2 SLFN13 SMARCA1 SMC3 SMIM10L1 SMIM14 SMIM29 SMN2 SMNDC1 SMUG1 SMURF2 SNAPC5 SNCB SNCG SNRPB2 SNX10
SOWAHD SPAG1 SPATA17 SPMAP2 SPOCK1 SPOCK3 SPRR1B SPSB1 SPTSSA SQSTM1 SRFBP1 SRXN1 SSH1 SSR3 SSTR3 STAC STARD8 STC2 STEAP1 STK10 STK26 STK40 STOX1 STOX2 STX3
STX6 STYK1 SUGCT SUPV3L1 SUSD2 SUSD5 SVEP1 SYNGAP1 SYNGR3 SYT1 SYT13 TACC1 TAF7 TAF9 TARS1 TATDN2 TBX20 TBXT TCEAL9 TCF7 TDO2 TDRKH TDRP TENM3 TET3
TEX15 TEX48 TGFBI TGFBR3 TGM4 TGM7 THBS1 THEMIS2 THSD1 TIAL1 TIAM2 TIMP2 TIPARP TLCD4 TLR1 TLR6 TLR7 TM6SF1 TMC8 TMEM107 TMEM200B TMEM200C TMEM278 TMEM62 TMEM74
TMPRSS11E TMPRSS4 TMPRSS6 TMT1B TNFAIP1 TNFAIP3 TNFRSF10B TNFSF10 TNFSF15 TNIP2 TNKS2 TNNI2 TNNT1 TNS4 TOMM34 TP53 TP73 TPBGL TPI1 TPM3 TRABD2A TRAF1 TRHDE TRIB3 TRIM7
TRIM8 TRMT2B TRMT6 TSPEAR TSPYL5 TTC13 TTC7A TTLL7 TUBGCP2 TUSC3 TWIST2 TXN2 U2AF1 U2SURP UAP1L1 UBE2A UBE2E2 UBE2K UBE2V2 UBL4A UBL7 UBQLN1 UPF3B UTP14A VBP1
VDAC3 VEGFC VGLL3 VPS16 VTI1A VWA2 WASF3 WDR1 WDR11 WDR17 WDR26 WDR5 WEE1 WFDC13 WIPF1 WNK1 WNK3 WNT10A WNT5B WNT7A WSB2 WWC1 WWTR1 XKR9 XKRX
XPOT YARS1 YEATS2 YWHAZ ZBTB38 ZC4H2 ZCCHC12 ZCCHC9 ZDBF2 ZDHHC16 ZDHHC18 ZDHHC9 ZFP28 ZNF219 ZNF268 ZNF385B ZNF418 ZNF429 ZNF43 ZNF431 ZNF454 ZNF469 ZNF471 ZNF486 ZNF518B
ZNF560 ZNF626 ZNF677 ZNF699 ZNF714 ZNF717 ZNF730 ZNF793 ZNF883 ZNRF3 ZRANB1 ZSCAN23

Study: GSE239844
